Organism: Homo sapiens
Source: Enrichr library LINCS L1000 Chem Pert
Set type: genes differentially expressed after treatment with a drug or compound
Resource: https://clue.io/

Up-regulated or higher (153):
ABCE1 ADARB1 AP2B1 APOE ARHGAP19 ATP5PF BCL7C BMP2 CALU CBLB CCNC CCND2 CEP76 CLCNKB COCH COPS7B COPS8 COX7C CPA2 CPD DICER1 DNASE1L2 DPF2 DTNA DTX2
DYNC1LI2 DYRK2 ENPP1 ESF1 FAM234B FERMT2 FOXM1 GOLT1B GSAP HAVCR1 HBB HSPA13 HSPA1L HSPG2 HUNK HUS1 IBTK IDH3G IDUA IFNW1 IFT122 IFT81 IL22RA1 IL27RA IQCH
ITGA2B ITGB3 ITGB5 ITGBL1 ITPK1 ITPR1 JUN KAZALD1 KCNA2 KCND3 KCNJ1 KCNK7 KCNQ2 KLK13 KRT5 LDLRAP1 LGR5 LUM MAPKBP1 MEIS3P1 MLEC MLN MPZL1 MSX1 MT1G
MTMR7 MYCBP2 NBR1 NCR3 NFKBIB NOS2 NOX4 NPAS2 NPEPL1 NPHP4 NPTN NQO2 NR4A3 NTRK2 NUDT18 NUDT2 OCEL1 OGT PAX4 PDGFRA PIP4K2A PKLR PLCE1 PNP PODNL1
PPAN PPFIBP2 PPIA PPP1R14B PRDM5 PRDM9 PRKCI PRPSAP2 PRR14 PRR16 PRX PTMA PTN PTPN13 PTPRJ RARB RBM42 REEP4 RETSAT RHOV RNF19B RPA1 RPAIN RREB1 SASH3
SERPINB13 SMPD1 ST3GAL6 SYNRG TADA3 TAF6 TANK TAPBPL TBC1D1 TBX2 TCF12 TG TGM2 TJAP1 TM4SF1 TM9SF1 TRPM3 ULK2 UTP14A WDR59 WFDC8 WNT7A WSB1 WSB2 XK
ZNF132 ZNF365 ZNF821

Down-regulated or lower (129):
ACAT1 ADAMTS2 ADO AGBL2 AKR1C1 AKT3 ALX3 AMACR ANKRD55 AP1M2 APOC4 ARHGAP28 ARID4B ARIH2 ARPC2 ASGR2 ASIC2 ATP6V1D ATP8B4 ATP9A ATXN7L1 AUP1 AURKA BABAM2 BAHD1
BCAT2 BECN1 BFAR BHLHE40 BMP7 BNIP3L BRCA2 BSPRY C2 CA12 CACNB1 CALM1 CANX CASP3 CCHCR1 CCL18 CCL5 CCN2 CCT8 CD84 CDK14 CDV3 CEACAM5 CENPM CEP135
CEP83 CHMP6 CLDN7 CLXN CNOT4 CNTLN COPB2 COPS7A COX15 CPSF1 CREB3L1 CROCC CTNND1 CTSD CYP17A1 CYP20A1 CYTL1 DAXX DDX19A DERA DHRS2 DNAH3 DUS2 DUSP3 EEF1D
EHMT1 ELF5 EML3 ESPL1 ESRRA FBXO11 FBXW4P1 FGF20 FGFR2 FIS1 FOXG1 GABRP GATA3 GBX2 GGTLC2 GOLGA7 H2BC8 H3C12 HCN2 HEBP1 HIKESHI HLA-DRB6 HLTF HROB IARS2
IFNA2 IQGAP1 JMJD6 KHDC4 KLHL21 LINC01558 LYRM1 METRN MYL9 NGRN NIPSNAP1 PCM1 PHGDH PSME2 QTMAN RAB11B RAI14 RECK SGCB SH3BP5 SLC25A14 STAT3 STAT5B SYNGR3 TBP
TIMP2 TXNL4B ZNF451 ZNF586

Gene list: CPC004 PC3 24H-ro 31-8220 mesylate-10.0
